# 24hr tetracycline

Organism: Rattus norvegicus
Source: Enrichr library TG GATES 2020
Set type: genes differentially expressed in rat or human cells and tissues after a compound
Resource: https://toxico.nibiohn.go.jp/english/

Genes (172):
Ccnl2, Fdps, Bub1, Akr7a3, Rcan1, Atp6v0e2, Cux2, Pdhb, Stra6l, Prnd, Hnrnpu, Jmjd1c, Shcbp1, Bdkrb2, Taf11l1, Hsd17b7, Pnn, LOC100912041, LOC102555400, Pklr, Adss1, Idi1, Hdip1, Rrm1, Cdc20,
Dhx32, Rrs1, Adgrv1, Trim5, Spc24, Acat2, Aurka, Pyroxd2, Vsig10, Btg2, Rbl1, Usp33, Prpf39, Vangl1, Cyp8b1, Ubn2, Plin3, Syne2, Sirt3, Ncald, Dnajb9, Sc5d, Gpcpd1, Tmem176a, Slc25a45,
Cdk1, Crem, Snrnp25, Tra2a, Icam1, Aspm, Pclaf, Rprm, Perp, Hnrnpa2b1, Plk1, Veph1, Aurkb, Hmgcs1, LOC100912449, Tead1, Rbm39, Traf6, Fam117b, Dut, Hycc2, LOC100911033, Lima1, Smc4, Got1,
Dctn1, Fabp7, Apbb3, LOC100912167, S1pr2, Rimbp2, Bhlhe40, Mvd, Eif1a, Ccnb1, Lss, LOC100912031, Asb3, Wdfy1, Sack1d, Msmo1, TRIM34B, Nacc2, Apln, Smc2, Nupr1, LOC102554026, Tmem86a, Sdsl, Rpa1,
Rsrc2, Lyplal1, Xbp1, Thumpd1, Rt1-ec2, Eef1e1, Ptpn3, Tnrc6a, Prrc2c, Akap8l, Chodl, Cmss1, Rbm26, Ctdspl2, Golph3l, Mrps33, Dctpp1, Scap, Nip7, Lgalsl, Slc22a4, Cpt1a, Hnrnpa3, Serpina7, Dtymk,
Top2a, Tk1, Eri2, Ppp1r12a, Rmnd1, Pabpn1, Gys2, Uba5, Map4k4, Ldaf1, Mat2a, Acyp1, Ccdc59, Coq10b, Shisa3, H2ax, Tomt, Prr5, Pnisr, Lmnb1, Hnrnph1, Nusap1, Slc22a8, Tent5a, Ammecr1l,
Ccdc90b, Mocos, Dnph1, Cryl1, Cks2, Cxcl13, Sapcd2, Sfpq, Prc1, Tstd3, Nup155, Foxo3, Ddx39b, Rapgef4, Idh2, Cyp51, Filip1, Krcc1, Thnsl2, Pomk, Tdp2, Mthfd1
